CPC017 HT29 6H-piplartine-10.0
Homo sapiens, Enrichr library LINCS L1000 Chem Pert

Set type: genes differentially expressed after treatment with a drug or compound
Resource: https://clue.io/

Up-regulated or higher (103):
- AASS (aminoadipate-semialdehyde synthase)
- ADCYAP1 (adenylate cyclase activating polypeptide 1)
- ADH5 (alcohol dehydrogenase 5 (class III), chi polypeptide)
- AKAP8L (A-kinase anchoring protein 8 like)
- AKAP9 (A-kinase anchoring protein 9)
- ALG12 (ALG12 alpha-1,6-mannosyltransferase)
- ANKRD36BP2 (ankyrin repeat domain 36B pseudogene 2)
- AP2S1 (adaptor related protein complex 2 subunit sigma 1)
- APBA1 (amyloid beta precursor protein binding family A member 1)
- APOE (apolipoprotein E)
- ARHGAP33 (Rho GTPase activating protein 33)
- ARHGAP35 (Rho GTPase activating protein 35)
- ARL4C (ARF like GTPase 4C)
- ASPH (aspartate beta-hydroxylase)
- ATP8B2 (ATPase phospholipid transporting 8B2)
- ATXN2L (ataxin 2 like)
- BBX (BBX high mobility group box domain containing)
- BCL7C (BAF chromatin remodeling complex subunit BCL7C)
- BFSP2 (beaded filament structural protein 2)
- BRD3OS (BRD3 opposite strand)
- BSPRY (B-box and SPRY domain containing)
- BTD (biotinidase)
- C11orf71 (chromosome 11 open reading frame 71)
- C5 (complement C5)
- CALM3 (calmodulin 3)
- CASP1 (caspase 1)
- CCDC59 (coiled-coil domain containing 59)
- CCL25 (C-C motif chemokine ligand 25)
- CCND2 (cyclin D2)
- CEP104 (centrosomal protein 104)
- CEP68 (centrosomal protein 68)
- CFH (complement factor H)
- CILP (cartilage intermediate layer protein)
- CLEC16A (C-type lectin domain containing 16A)
- CLU (clusterin)
- COL11A2 (collagen type XI alpha 2 chain)
- DAP (death associated protein)
- DCLK1 (doublecortin like kinase 1)
- DDX28 (DEAD-box helicase 28)
- DICER1 (dicer 1, ribonuclease III)
- DMWD (DM1 locus, WD repeat containing)
- DTL (denticleless E3 ubiquitin protein ligase adapter)
- EI24 (EI24 autophagy associated transmembrane protein)
- EN1 (engrailed homeobox 1)
- ENSA (endosulfine alpha)
- EPOR (erythropoietin receptor)
- ERG (ETS transcription factor ERG)
- ESR1 (estrogen receptor 1)
- ETV2 (ETS variant transcription factor 2)
- FAM149B1 (family with sequence similarity 149 member B1)
- FBXL6 (F-box and leucine rich repeat protein 6)
- FOXC2 (forkhead box C2)
- GFUS (GDP-L-fucose synthase)
- GYG2 (glycogenin 2)
- HNF4G (hepatocyte nuclear factor 4 gamma)
- HOMER2 (homer scaffold protein 2)
- HSP90B1 (heat shock protein 90 beta family member 1)
- HSPH1 (heat shock protein family H (Hsp110) member 1)
- IGHM (immunoglobulin heavy constant mu)
- ITPR3 (inositol 1,4,5-trisphosphate receptor type 3)
- JPT2 (Jupiter microtubule associated homolog 2)
- KDM4A (lysine demethylase 4A)
- KDM4C (lysine demethylase 4C)
- KNL1 (kinetochore scaffold 1)
- LLPH (LLP homolog, long-term synaptic facilitation factor)
- MELK (maternal embryonic leucine zipper kinase)
- MIA2 (MIA SH3 domain ER export factor 2)
- MPIG6B (megakaryocyte and platelet inhibitory receptor G6b)
- NABP1 (nucleic acid binding protein 1)
- NFIB (nuclear factor I B)
- NR0B1 (nuclear receptor subfamily 0 group B member 1)
- NR0B2 (nuclear receptor subfamily 0 group B member 2)
- NREP (neuronal regeneration related protein)
- ODR4 (odr-4 GPCR localization factor homolog)
- OR10H2 (olfactory receptor family 10 subfamily H member 2)
- P4HA2 (prolyl 4-hydroxylase subunit alpha 2)
- PARD3 (par-3 family cell polarity regulator)
- PAX8 (paired box 8)
- PHGDH (phosphoglycerate dehydrogenase)
- PPFIBP2 (PPFIB scaffold protein 2)
- PRCP (prolylcarboxypeptidase)
- PRPF18 (pre-mRNA processing factor 18)
- PSMA2 (proteasome 20S subunit alpha 2)
- PTPN21 (protein tyrosine phosphatase non-receptor type 21)
- RASA1 (RAS p21 protein activator 1)
- REG1CP (regenerating family member 1 gamma, pseudogene)
- SH3BP5 (SH3 domain binding protein 5)
- SLC14A2 (solute carrier family 14 member 2)
- SUV39H1 (SUV39H1 histone lysine methyltransferase)
- TAF4 (TATA-box binding protein associated factor 4)
- TCF12 (transcription factor 12)
- TCP10L3 (t-complex 10 like 3 (pseudogene))
- TGFB2 (transforming growth factor beta 2)
- THRA (thyroid hormone receptor alpha)
- TLCD3A (TLC domain containing 3A)
- UBE2C (ubiquitin conjugating enzyme E2 C)
- UBQLN2 (ubiquilin 2)
- UTP14A (UTP14A small subunit processome component)
- VWA7 (von Willebrand factor A domain containing 7)
- XK (X-linked Kx blood group antigen, Kell and VPS13A binding protein)
- ZNF586 (zinc finger protein 586)
- ZSCAN12 (zinc finger and SCAN domain containing 12)
- ZYX (zyxin)

Down-regulated or lower (49):
ABL1, ALDOA, APMAP, APOC1, AQP1, ARPC2, ASMT, ATP2C1, CALM1, CASKIN2, CCDC33, CCDC40, CCL19, CDC14B, CDK5RAP3, CEP57, CLXN, CRYZ, CYFIP2, DCP1A, DENR, DFFB, DSP, EEF1D, ENPP1,
EVC, FKBP4, GABRA4, HBS1L, HLA-DRA, HS3ST1, HSD17B11, IL6, IQGAP1, JMJD6, NPRL2, NRAS, PPP1R17, PSMD10, RGS5, RPL18, SESN1, SMNDC1, SPAG7, STAT5B, TGFBR2, TMEM230, ZMYM2, ZNF83
